Set: BRD-K15409150_-666_A375_6.0_h_10.0_um
Species: Homo sapiens
Database: Harmonizome dataset LINCS L1000 CMAP Signatures of Differentially Expressed Genes for Small Molecules
Set type: small molecule perturbation
Association: gene-small molecule associations by differential expression of gene following small molecule perturbation
Measurement: gene expression by L1000 assay

Increased expression (90):
ASNS, ZFP36, CHAC1, TAF1D, N4BP2L2, SERPINB2, RHOB, FOSB, ADM, DUSP1, CCNL1, EGR1, JUN, CXCL14, H2BC12, KLF10, IER2, BTG2, PPIF, DUSP5, NKX2-1, MAP7, KLF4, HMOX1, TFF3,
RGS16, IGHM, CXCL8, SLC35E1, IER5, PAEP, NR4A3, ZNF160, ATF3, NAV2, ICAM1, NR4A2, DDIT4, MEF2C, BMP2, DLK1, MAFF, RELB, JUNB, KLF6, CCN1, CRISPLD2, CXCL2, CXCL1, 1060P11.3,
XIST, PMAIP1, FOS, DDIT3, CXCL3, BTG1, GADD45B, PLXNC1, KLF2, HERPUD1, TOB1, GUSBP11, ISG20, TIPARP, EGR3, EGR2, PROM1, RABGAP1L, SGK1, CDKN1A, RGS1, INSIG1, TNFRSF17, CD55, IER3,
PPP1R15A, SIK1, HES1, GEM, NOTCH2NLA, NR4A1, SLC30A1, HBB, SLC2A3, ATF4, ARHGEF2, ID2, PDE4C, TNFAIP3, UFM1

Decreased expression (49):
ABHD2, AKR1C1, AKR1C2, AKR1C3, ARL6IP5, ASPH, ATP6V0E2, CALD1, CAV2, CD44, CDC42, COL1A2, COL3A1, COL5A2, COPS7A, CP, DLGAP5, DPYD, ELK3, EPB41L2, GCLC, GJA1, GPX3, GZMB, IFITM3,
IGFBP7, KCTD12, MCUR1, MXRA7, NME4, NTS, PI3, PLBD1, PPIG, PPP1R1A, PRKAR2B, PRKCA, PRSS23, RAB13, RCN2, S100A8, S100A9, SERPINB6, SPARC, STK39, TGFBI, TNFSF10, TOP2A, WNT5A
